Organism: Rattus norvegicus
Source: Enrichr library DrugMatrix
Set type: genes differentially expressed in rat or human cells and tissues after a compound
Resource: https://ntp.niehs.nih.gov/drugmatrix/

Up-regulated or higher (310):
Abcb6 Acaa2 Acadm Acadvl Acly Acsl3 Acsl4 Acy1 Adh1c Adss2 Agxt2 Aifm1 Alb Ammecr1l Anxa1 Anxa5 Ap2m1 Apoc1 Apoe Arf5 Atad3a Atp1b1 Atp1b3 Atp2b1 Atp5mc1
Atp5mc2 Atp6ap2 Atp6v1a Bckdhb Bpnt1 Bri3 Bsg C5h1orf210 Calm2 Cand1 Cd63 Cd74 Cdh1 Cdk1 Cdv3l1 Cfl1 Chchd3 Chd1l Cib1 Cldn3 Clk4 Cndp1 Cnn3 Col4a1 Col4a5
Coprs Cops4 Cox5a Cpeb4 Crem Crym Csrp1 Cstb Ctsd Ctsl Cubn Cxcl10 Cxcl12 Cyb5b Cyp4a8 Dab2ip Dcn Dcxr Ddc Diaph1 Dlat Dlc1 Dpp4 Dsp Dus1l
Dync1i2 Dync1li2 Egln1 Eif3h Eif4a1 Eif5 Eln Emc3 Enpep Ephx2 Eps8 Etf1 Ethe1 Etnk1 Ezr Fahd2a Fbxw5 Fem1b Fgf9 Fhl1 Fkbp5 Flna Fth1 Furin Fxyd2
Gadd45a Galnt11 Gatm Gchfr Gclc Gda Gdi2 Glb1 Gnb1 Gpx3 Grem1 Gsta2 Gstm1 Gstp1 H1f0 Haao Hadh Hadhb Hand1 Herpud1 Hexa Hmgn1 Hnrnpk Hnrnpm Hopx
Hp Hprt1 Hspa8 Hspbap1 Hspe1 Idh3g Ifngr1 Igfbp5 Irak1 Itm2c Itprid2 Ivns1abp Jtb Khk Kiaa1191 Klf9 Klk1b3 Pnp Lama1 Lamp1 Laptm4b Ldhal1 Ldhb LOC685548 LOC690109
Lrp2 Lrpap1 Lsm5 Mccc1 Mfn2 Mgat1 Mgp Mif Mpst Mrfap1 Mrpl15 Mrps23 Mtarc2 Mtmr11 Mtus1 Myh11 Myh9 Nat8f3 Ndel1 Ndrg1 Ndufa5 Ndufb8 Ndufv2 Nedd4 Nedd4l
Nfe2l2 Nherf1 Nipsnap1 Nnt Npm1 Nptxr Nr1h4 Nrep Nt5e Odc1 Osbpl9 P4hb Pah Pcca Pck1 Pdk2 Per1 Pgk1 Pi4ka Plcg1 Pmpca Pnpla2 Ppp1cc Ppp2ca Ppp3r1
Ppp4r1 Prdx1 Prdx2 Prss8 Psma4 Psmb3 Psmb7 Psmc2 Psmd11 Psme4 Ptcd3 Ptpa Rab11a Rab11fip5 Rab3ip Rapgef5 Rb1 Rbm39 Rbp1 Rbpms Resf1 RGD1561181 Rin2 Rnasek Rnf128
Rnf5 Rpl10 Rpl23 Rpl39 Rpl6 Rps15 Rps17 Rps19 Rps6 Rpsa RT1-Da Sae1 Scn1b Scp2 Sctr Sec31a Selenop Sema6d Sephs1 Serbp1 Serpina3c Slc22a1 Slc22a2 Slc25a10 Slc25a3
Slc25a4 Slc6a18 Slc7a7 Smim7 Snrpb Snx5 Spag9 Sparc Spcs3 Spp2 Sptbn1 Srsf11 Srsf5 Ssr2 Stk10 Stmn1 Stt3b Sult1e1 Taf11 Tagln2 Tarbp2 Tbce Tcp1 Tgoln2 Thnsl2
Tmed10 Tmed2 Tmed9 Tmem252 Tmem50a Tmem51 Tnfrsf12a Tnfsf12 Tns1 Tob2 Top1 Tpcn1 Tpt1 Trak1 Trappc6a Tsc22d1 Tspan3 Tst Tuba1b Txn1 Ube2b Ubr7 Ugdh Ung Uqcrc2
Use1 Uso1 Usp14 Vkorc1 Vps25 Wbp1l Wls Xylb Ywhah Zfp354a

Down-regulated or lower (290):
Cisd1, Cdipt, Zfp638, Vdac2, Slc7a12, PTHR1, Abhd14b, Acta2, Pgrmc1, Sypl1, Cs, Apcs, Hspa4, Serf2, Slc4a4, Ezh1, Atp5mc3, Snw1, Maf, Rps20, Mpc1, Jun, Zfand6, Rab29, Pth2r,
Fmo1, Fst, Tprkb, Brk1, Mogs, Tmem14c, Ran, Rhoa, Manba, C13h1orf115, Cotl1, Copz1, Nptn, Atp5f1d, Mcrip2, Apoo, Slc6a8, Prph, Cdc42, Rere, Calb1, Hao2, Parp16, H2az2, Hsbp1,
Dennd2b, Eef2, Degs1, Oplah, Acss2, Dctn5, Gk, Eef1g, Slc3a1, Dusp7, Sod2, Septin4, Kcna2, Sostdc1, Fam98a, Ubl4a, Trap1, LOC100910973, Adam15, Phldb1, Clta, Selenoh, Gc, Rida, Cxcl16,
Mrpl42, Ndufb7, Aldh6a1, Hcfc1r1, Espn, Angel2, LOC302085, Kdelr1, Wsb2, Sod1, Fn3k, Akr1b1, Mrps35, Ybx3, Slc38a2, Tmem183a, Tmem126a, Ndufb5, L3hypdh, Ctdsp1, Atp5po, Urgcp, Rps11, Mrps7, Lage3,
Sert1, Trappc5, Btg2, Bdh2, Ctbp1, Crb3, Ddx27, Uqcrh, Dennd5a, Grhpr, Pgap6, Srrm2, Naxe, Osgin1, Clpx, Atp5f1c, St3gal5, Nme2, Btf3, Pfdn1, G0s2, Med25, Atp6v1c1, Kctd6, Ak4,
Pacc1, St3gal6, Inmt, Slc17a5, Tbc1d14, Cox18, Rps3a, Wdr83os, Ogt, Pklr, Bckdk, Arhgef18, Rnf139, Sar1b, Cyp2e1, Txndc15, Mgat3, Smad5, Rpl35a, Popdc2, Bach1, Fos, S100a16, Araf, Ptgds,
Tmem204, Emc2, Tmem150a, Cryz, Hmga2, Ak3, Rpl29, Tubb5, Hbs1l, Camk2n1, Cxxc5, Ggh, Sub1, Pxmp2, Slc12a7, Tmlhe, Sptlc1, Chst10, Nit1, Id2, Wfdc2, Kmo, Anpep, Src, Sdhd,
Ybx1, Tff3, Slc22a12, Cdkn1c, Gpha2, Serp1, Tmem176a, Fam120a, Sdhb, Grn, Chpt1, Dao, Ndufs6, Atp5f1a, Vps51, Atp6v0b, Tmem147, Mrpl11, Cox14, Prp2, S100a4, Rpl12, Macroh2a1, Ubxn6, Nr2f2,
Pttg1ip, Amfr, Ccni, Dnpep, Mrpl30, Glyr1, Shmt2, Stk38, Zfp36, Mgst1, Hibadh, G6pc1, Echs1, Smagp, Ren, Nupr1, Rpl32, Tmem50b, Cops9, Nap1l4, Pts, Slc7a9, Plpp3, Psme1, Calml4,
Eef1b2, Ppp1r1a, C13h1orf116, Prlr, Ndufs7, Tmbim6, Arpc1a, Gabarap, Dennd4c, Zfp36l1, Pabir1, Mrps16, Glul, Mrpl16, Pole4, Aadat, Arpin, Clcn1, Glod5, Hk1, Hmgb1, Mag, Retsat, Ncbp1, Ip6k1,
Cops2, Nlgn2, Rfk, Ibsp, Mrpl41, RGD1565157, Nop10, Msrb1, Sik1, Ube2z, Gga3, Sephs2, Nudt4, Csde1, Plau, Esd, Alas2, Vps29, Defb1, Pfdn5, Tmem256, Pkig, Rarres2, Cryab, Id3,
Ldha, Anp32a, Zc3h15-ps3, Chd3, Bnip3l, Bag1, Prkar2a, Cltrn, Rhot1, Etfb, Arhgdib, Cox19, Tmed7, Psenen, Psmc4

Gene list: Lincomycin-1200 mg/kg in CMC-Rat-Kidney-5d
